Set: CPC012 SKB 24H-BRD-A43155244-10.0
Species: Homo sapiens
Database: Enrichr library LINCS L1000 Chem Pert
Set type: genes differentially expressed after treatment with a drug or compound
Resource: https://clue.io/

Up-regulated or higher (71):
- ABO (ABO, alpha 1-3-N-acetylgalactosaminyltransferase and alpha 1-3-galactosyltransferase)
- ANKRD36BP2 (ankyrin repeat domain 36B pseudogene 2)
- ANXA11 (annexin A11)
- APMAP (adipocyte plasma membrane associated protein)
- ARHGAP33 (Rho GTPase activating protein 33)
- ARHGAP35 (Rho GTPase activating protein 35)
- ATP2B2 (ATPase plasma membrane Ca2+ transporting 2)
- ATP5MJ (ATP synthase membrane subunit j)
- BSPRY (B-box and SPRY domain containing)
- CACNA1I (calcium voltage-gated channel subunit alpha1 I)
- CCND2 (cyclin D2)
- CDC14B (cell division cycle 14B)
- CENPC (centromere protein C)
- CFH (complement factor H)
- CHMP6 (charged multivesicular body protein 6)
- CHRM3 (cholinergic receptor muscarinic 3)
- CYP1A2 (cytochrome P450 family 1 subfamily A member 2)
- DDX28 (DEAD-box helicase 28)
- DICER1 (dicer 1, ribonuclease III)
- DNPH1 (2'-deoxynucleoside 5'-phosphate N-hydrolase 1)
- DPY19L2P2 (DPY19L2 pseudogene 2)
- DYNC1LI1 (dynein cytoplasmic 1 light intermediate chain 1)
- ELAC2 (elaC ribonuclease Z 2)
- EML3 (EMAP like 3)
- ENPP1 (ectonucleotide pyrophosphatase/phosphodiesterase 1)
- ESR1 (estrogen receptor 1)
- FOXC2 (forkhead box C2)
- HFE (homeostatic iron regulator)
- HLA-DRA (major histocompatibility complex, class II, DR alpha)
- HSP90B1 (heat shock protein 90 beta family member 1)
- HSPH1 (heat shock protein family H (Hsp110) member 1)
- HUNK (hormonally up-regulated Neu-associated kinase)
- HUS1 (HUS1 checkpoint clamp component)
- IGHM (immunoglobulin heavy constant mu)
- IPO13 (importin 13)
- KNOP1 (lysine rich nucleolar protein 1)
- LMX1B (LIM homeobox transcription factor 1 beta)
- LRTM1 (leucine rich repeat transmembrane protein 1)
- MELK (maternal embryonic leucine zipper kinase)
- MTCL1 (microtubule crosslinking factor 1)
- NABP1 (nucleic acid binding protein 1)
- NREP (neuronal regeneration related protein)
- ODR4 (odr-4 GPCR localization factor homolog)
- OR10H2 (olfactory receptor family 10 subfamily H member 2)
- P4HA2 (prolyl 4-hydroxylase subunit alpha 2)
- PANX1 (pannexin 1)
- PHGDH (phosphoglycerate dehydrogenase)
- PLXDC1 (plexin domain containing 1)
- PLXNA1 (plexin A1)
- PNMA2 (PNMA family member 2)
- PPWD1 (peptidylprolyl isomerase domain and WD repeat containing 1)
- PSORS1C2 (psoriasis susceptibility 1 candidate 2)
- PTK2B (protein tyrosine kinase 2 beta)
- RAD50 (RAD50 double strand break repair protein)
- RFPL2 (ret finger protein like 2)
- RGS5 (regulator of G protein signaling 5)
- RPL18 (ribosomal protein L18)
- SLC22A1 (solute carrier family 22 member 1)
- SLC3A2 (solute carrier family 3 member 2)
- SPPL2B (signal peptide peptidase like 2B)
- TADA3 (transcriptional adaptor 3)
- TAF1A (TATA-box binding protein associated factor, RNA polymerase I subunit A)
- TCP10L3 (t-complex 10 like 3 (pseudogene))
- TIMP2 (TIMP metallopeptidase inhibitor 2)
- TMEM97 (transmembrane protein 97)
- UBQLN2 (ubiquilin 2)
- ZNF10 (zinc finger protein 10)
- ZNF586 (zinc finger protein 586)
- ZNF821 (zinc finger protein 821)
- ZNF83 (zinc finger protein 83)
- ZNF862 (zinc finger protein 862)

Down-regulated or lower (42):
CDH6 GLP2R KLC2 CIB2 HNRNPD DLEC1 TESK1 PLK1 DENR EGOT ARHGAP33 ABAT EEF1D ASAP3 BID CYSLTR2 ALDH4A1 ITGBL1 RAB27A ATP6V0A2 PRDM16 COL19A1 IL1A EYA2 ATP8A1
GDPD5 ATXN7L1 CD7 HBB EHMT1 ASMT CCL5 CACNG4 FASTKD2 BCR ASCC3 CREB3L1 IFT122 AKR1A1 IKBKE BLK HSD17B11
